Organism: Homo sapiens
Source: Harmonizome dataset Carcinogenome Chemical Perturbation Carcinogenicity Signatures
Set type: small molecule perturbation
Association: gene-small molecule perturbation associations by differential expression of gene following small molecule perturbation
Measurement: gene expression by L1000 assay

Increased expression (42):
PPARG, GNAI1, ADRB2, INPP4B, MLLT11, CLPX, CHMP6, STIMATE, UBQLN2, EPHA3, ABCC5, NR1H2, DENND2D, EPHB2, PFKL, CHN1, EGF, TBPL1, NOL3, ABHD6, CCNF, CYCS, TBP, JADE2, NOSIP,
DCUN1D4, EVL, TPRA1, DNASE1L3, STXBP2, BCL2L10, AP2M1, MAPKAPK5, SEC61A1, ZBTB35, PGAM4, CUZD1, NPLOC4, BCL7C, TGFBI, ZNF428, RNF130

Decreased expression (36):
HSD17B11 PCNA LDHD CD320 TRIB3 IARS2 ENOPH1 FASTKD5 PRPF4 SPAG4 CCNB1 TRDMT1 RGS2 OXA1L CCP110 MMP24-AS1-EDEM2 FOS IDH1 SLC7A5 TMEM97 COPS4 NLRP4 TXNDC9 UNC13A RNLS
SYNPO2 GNL1 ACAA1 ARHGEF3 RBM34 SCN1A SLC44A1 POLH DSTN MAP1LC3C SEC31A

Set: CRCGN008_HEPG2_24H:B08
2,4,5-trichlorophenoxyacetic acid 20.0 um perturbation at 24 h in HEPG2 (Carcinogenome)
